Gene set: fulvestrant-5926
Species: Homo sapiens
Database: Harmonizome dataset CMAP Signatures of Differentially Expressed Genes for Small Molecules
Set type: small molecule perturbation
Association: gene-small molecule associations by differential expression of gene following small molecule perturbation
Measurement: gene expression by microarray

Increased expression (100):
- ACP3 (acid phosphatase 3)
- ADCK2 (aarF domain containing kinase 2)
- AGBL2 (AGBL carboxypeptidase 2)
- AJAP1 (adherens junctions associated protein 1)
- AKAP8L (A-kinase anchoring protein 8 like)
- ALOX5 (arachidonate 5-lipoxygenase)
- APLP2 (amyloid beta precursor like protein 2)
- ASAP3 (ArfGAP with SH3 domain, ankyrin repeat and PH domain 3)
- ASIC1 (acid sensing ion channel subunit 1)
- ATP10B (ATPase phospholipid transporting 10B (putative))
- ATXN2L (ataxin 2 like)
- AUTS2 (activator of transcription and developmental regulator AUTS2)
- BIN1 (bridging integrator 1)
- BMP2K (BMP2 inducible kinase)
- BMP6 (bone morphogenetic protein 6)
- BST2 (bone marrow stromal cell antigen 2)
- CD82 (CD82 molecule)
- CDC42BPA (CDC42 binding protein kinase alpha)
- CLGN (calmegin)
- CREB1 (cAMP responsive element binding protein 1)
- CYP3A4 (cytochrome P450 family 3 subfamily A member 4)
- DCTN1 (dynactin subunit 1)
- DIO2 (iodothyronine deiodinase 2)
- ELP6 (elongator acetyltransferase complex subunit 6)
- ERAP1 (endoplasmic reticulum aminopeptidase 1)
- ETV6 (ETS variant transcription factor 6)
- FAM110B (family with sequence similarity 110 member B)
- FBLN1 (fibulin 1)
- FBRS (fibrosin)
- FGFR1 (fibroblast growth factor receptor 1)
- FOXO4 (forkhead box O4)
- FRMD4B (FERM domain containing 4B)
- GLRA1 (glycine receptor alpha 1)
- GPATCH3 (G-patch domain containing 3)
- GPER1 (G protein-coupled estrogen receptor 1)
- GPR137 (G protein-coupled receptor 137)
- GTF3C2 (general transcription factor IIIC subunit 2)
- H2BC11 (H2B clustered histone 11)
- HLA-DMA (major histocompatibility complex, class II, DM alpha)
- HP (haptoglobin)
- HPX (hemopexin)
- ID1 (inhibitor of DNA binding 1)
- IL11 (interleukin 11)
- IL11RA (interleukin 11 receptor subunit alpha)
- ITGB3 (integrin subunit beta 3)
- LILRA6 (leukocyte immunoglobulin like receptor A6)
- LLGL1 (LLGL scribble cell polarity complex component 1)
- LYN (LYN proto-oncogene, Src family tyrosine kinase)
- MAPK7 (mitogen-activated protein kinase 7)
- MARCKS (myristoylated alanine rich protein kinase C substrate)
- MAX (MYC associated transcriptional regulator X)
- MIER2 (MIER family member 2)
- MMP16 (matrix metallopeptidase 16)
- MPL (MPL proto-oncogene, thrombopoietin receptor)
- MST1L (macrophage stimulating 1 like (pseudogene))
- MTM1 (myotubularin 1)
- MXD4 (MAX dimerization protein 4)
- NEB (nebulin)
- NLGN1 (neuroligin 1)
- NPR2 (natriuretic peptide receptor 2)
- NPY2R (neuropeptide Y receptor Y2)
- NR2F1 (nuclear receptor subfamily 2 group F member 1)
- PDE4C (phosphodiesterase 4C)
- PKP1 (plakophilin 1)
- PLA2G6 (phospholipase A2 group VI)
- PLEC (plectin)
- PLEKHF1 (pleckstrin homology and FYVE domain containing 1)
- PURA (purine rich element binding protein A)
- RAB27B (RAB27B, member RAS oncogene family)
- RABGAP1L (RAB GTPase activating protein 1 like)
- RANBP1 (RAN binding protein 1)
- RARA (retinoic acid receptor alpha)
- RELN (reelin)
- RIMS3 (regulating synaptic membrane exocytosis 3)
- RNF43 (ring finger protein 43)
- SAFB (scaffold attachment factor B)
- SCN10A (sodium voltage-gated channel alpha subunit 10)
- SCYL2 (SCY1 like pseudokinase 2)
- SECTM1 (secreted and transmembrane 1)
- SERPINB5 (serpin family B member 5)
- SERPINE2 (serpin family E member 2)
- SLC30A3 (solute carrier family 30 member 3)
- SLC9A1 (solute carrier family 9 member A1)
- SNCA (synuclein alpha)
- SRPRA (SRP receptor subunit alpha)
- ST6GAL1 (ST6 beta-galactoside alpha-2,6-sialyltransferase 1)
- TAPBP (TAP binding protein)
- TARP (TCR gamma alternate reading frame protein)
- TMEM63A (transmembrane protein 63A)
- TMPRSS2 (transmembrane serine protease 2)
- TNFRSF11B (TNF receptor superfamily member 11b)
- TSC2 (TSC complex subunit 2)
- UBQLN4 (ubiquilin 4)
- ULBP2 (UL16 binding protein 2)
- UPK3B (uroplakin 3B)
- WDR25 (WD repeat domain 25)
- WDTC1 (WD and tetratricopeptide repeats 1)
- ZNF606 (zinc finger protein 606)
- ZNF750 (zinc finger protein 750)
- ZNF821 (zinc finger protein 821)

Decreased expression (100):
FLJ11710 PCBP3 SIGLEC15 LHX6 MYBL1 CFAP69 ARHGDIG LINC01587 SLC41A3 TSKU CDON GATA4 NUS1P3 CDC42EP1 STAG3L4 PMEL ZNF747 ZNF551 CRYBB2P1 PGR GAPDHS KCNF1 LIMS2 MAP4K2 TSNAXIP1
INCENP GJA8 DYRK3 NPY5R CHRNA2 TMEM120B TMEM115 TAS2R3 GAL3ST4 STC2 CACNG1 ZSWIM1 SLC16A4 HHAT CES3 CNTN5 A4GALT BCL11B CHAC1 HAMP TBC1D2 FAM86C1P INO80D COPG2IT1 F11
HERC5 FRK ROM1 KCNK10 CBLIF PMAIP1 PLEKHA2 ZFHX4 HLA-J PCDHB13 POLM TMEM53 DES FHL2 CPA4 GNG7 NPY1R DNMT3A IER3 DYSF CNN2 TUBA4B GABRB2 NFE2L3 TMA16
ZNF358 GLDC PCDHGA8 OR2F1 MYC COL16A1 FBXL7 WNT1 CISH CWF19L1 ALDH3A1 RASGRP1 EGR3 AVPR1B DNALI1 ATAD5 CXCL12 MBTPS2 PNPLA3 PSG4 HTR1E SGK1 RAPGEFL1 HOXA4 PREX2
